Organism: Mus musculus
Source: Enrichr library RummaGEO DrugPerturbations 2025
Set type: genes differentially expressed after treatment with a drug or compound
Resource: https://rummageo.com/

Up-regulated or higher (8):
- Baiap2l1 (BAI1-associated protein 2-like 1)
- Cacng6 (calcium channel, voltage-dependent, gamma subunit 6)
- Diablo (diablo, IAP-binding mitochondrial protein)
- Dnah8 (dynein, axonemal, heavy chain 8)
- Glo1 (glyoxalase 1)
- Msh5 (mutS homolog 5)
- Rps27a (ribosomal protein S27A)
- Wbp11 (WW domain binding protein 11)

Set: GSE200189,GSE200255 6 V 4 COCAINE MOUSE
Study: GSE200189, GSE200255
